Organism: Mus musculus
Source: Enrichr library TF Perturbations Followed by Expression
Set type: genes differentially expressed after knockdown, knockout, mutation or overexpression of the named gene
Resource: http://www.ncbi.nlm.nih.gov/geo/

Up-regulated or higher (312):
Acoxl, Actn2, Ada, Adam8, Adam9, Adgrg5, Alcam, Ang, Anxa1, Apobr, Areg, Arhgap11a, Arhgef39, Arl4a, Arl5a, Arnt2, Asb2, Asf1b, Atp8b4, Rad54l, Aurkb, B4galnt4, Baiap3, Bcl3, Birc5,
Brip1, Bst2, Bub1, Cables1, Cacnb4, Casp1, Casp4, Castor1, Ccdc102a, Ccl1, Ccl3, Ccl5, Ccl8, Ccn2, Ccna2, Ccnb1, Ccnb2, Ccne1, Ccne2, Ccnf, Ccr1, Ccr2, Ccr5, Ccrl2, Cd5l,
Cd70, Cd74, Cdc20, Cdc25c, Cdc6, Cdca2, Cdca5, Cdca8, Cdk1, Cdkn1a, Cdkn3, Cebpb, Cela1, Cemip2, Cenpe, Cenph, Cenpi, Cenpl, Cenpn, Cenpp, Cenpw, Cep55, Chst15, Chsy1, Ckap2,
Ckap2l, Cks1b, Cks2, Clhc1, Clspn, Cmpk2, Cmtm7, Creld2, Cripto, Crispld2, Crybg2, Cst7, Cxcl10, Cxcr3, Cxcr6, Cysltr2, Ddias, Ddit4, Depdc1a, Depdc1b, Dkkl1, Dlgap5, Dpy19l1, Dscc1, Dsg2,
Dynlt5, E2f7, E2f8, Ebi3, Ect2, Edaradd, Ehd1, Eif4e3, Ell2, Eme1, Eomes, Epas1, Ermn, Esco2, Espl1, F2r, Fabp4, Fabp5, Fam20a, Fbxo5, Fkbp2, Fnip2, Fut7, Gadd45g, Gas2l3,
Gbp6, Gcnt1, Gins2, Gjb2, Glrx, Gmnn, Gpr160, Gpr171, Gpsm2, Gzma, Gzmb, H2ax, H3c2, Haspin, Haus4, Havcr2, Higd1c, Hmgb2, Hmmr, Id2, Ifitm1, Ifitm2, Ifitm3, Ifng, Ighg1,
Iglc2, Il10, Il12rb1, Il17rb, Il18rap, Il4, Insl6, Irf8, Isg15, Isg20, Itpripl2, Jag1, Jchain, Jdp2, Kcnj15, Kcnk6, Kctd12, Kif11, Kif18b, Kif20a, Kif22, Kif23, KIF4A, Klf11, Klf12,
Klrc1, Klrd1, Klrg1, Knl1, Kntc1, Krt18, Lair1, Lgals1, Lgals3, Lgals7, Lhfpl6, Lig1, Lilrb4a, Lipm, Litaf, Lmnb1, Lonrf1, Lrr1, Mad2l1, Mafg, Marcks, Melk, Mki67, Mlf1, Mlkl,
Mreg, Mx1, Ncapg, Ncapg2, Ncaph, Nck2, Ndc80, Ndrg1, Neb, Nefm, Neil3, Nek2, Nhsl2, Niban2, Nid2, Nkg7, Nuf2, Odc1, P2ry14, Padi2, Parp12, Parpbp, Pbk, Peli2, Penk,
Ggt1, Pimreg, Piwil2, Plac8, Plin2, Plk1, Plk4, Plxdc1, Pmaip1, Polr2k, Prc1, Prdm1, Prss16, Psmb9, Psmc3ip, Rad51ap1, Rai14, Rap1gap2, Rap2a, Rfc3, Rfc4, Rnase4, Rps6ka6, Rrm2, Rundc3b,
Runx2, S100a6, S100a8, Scin, Scpep1, Sdf2l1, Sdr39u1, Sec24d, Sema4a, Septin10, Sgip1, Sgk1, Sgo1, SGO2, Shcbp1, Slamf7, Slc15a3, Slc16a6, Slc52a3, Slc66a3, Slco3a1, Smc2, Snai2, Soat2, Socs3,
Sowahc, Spag5, Spc24, Spc25, Spdl1, Stil, Stmn1, Sv2c, Syce2, Syne3, Sytl3, Tapbpl, Tbc1d2, Tbx21, Tcf19, Tgfb3, Tgm2, Tipin, Tirap, Tk1, Tm6sf1, Tnfrsf9, Tnfsf9, Tpi1, Tpx2,
Trip13, Ttk, Uap1, Ube2c, Ube2t, Uhrf1, Wls, Xcl1, Rad51, Zbp1, Zfand4, Zwilch

Down-regulated or lower (165):
Pus7, Id3, Dbp, Cd28, Filip1l, Spaca1, Arhgap5, Ampd3, Itih5, Cerk, Selenop, Il6st, Gpr15, Aldh6a1, P4ha1, Tnfrsf25, Ovgp1, Rgs2, Egr2, ADH1A, Apobec2, Ephx1, Zfp647, Ttc28, Gpr83,
Cd9, Inpp5a, St8sia6, Ubash3b, Pros1, Adipoq, Abcg2, Sytl2, Decr1, Itm2a, Cnn3, Irf6, Bach2, Ift80, Rras2, Pde2a, Atp1b1, Prg4, Mgst2, Abtb3, Selp, Nrn1, Etfbkmt, Dapl1, Trps1,
Gpr34, Mtss1, Ccr7, Gpr155, Zswim6, Tent5c, Cd96, Crlf3, Cd200, Capn3, Susd1, Itga6, Tsc22d1, Npas4, Trib2, Lclat1, Homer1, Sell, Myo6, Tmem64, Ugcg, Fam3c, Cc2d2a, Sec24a, Il7r,
Igf1r, Timm9, Bcl2, Tubb2b, Usp28, Tcp11l2, Xdh, Mcoln3, Fam124b, Itga4, Nsg2, Emb, Igfbp4, Actg2, Ampd1, Bcl2l11, Smox, Card6, Dph5, Evl, Ccs, Pnpla7, Ndrg2, Adrb2, Klhl6,
Cacna2d4, Lrig1, Rab3ip, Pde4b, Bckdhb, Inpp4b, Nipal1, Aff3, Foxp1, CMAHP, Gsta4, Adamts6, Pde7a, F13a1, G0s2, Sh3bgrl2, Ccr6, Gbe1, Inpp5f, Slc28a2, Cdkn1c, Camk1d, Neurl3, Arrb1, Cldn25,
Slc25a33, F2rl1, Dgka, Trat1, Slc49a4, Rapgef6, Poglut3, Itgb8, Slc9b2, Ccdc126, Ncmap, Pgpep1l, Pik3r5, Slamf6, Pgm2l1, Tdrp, Cyria, Sesn1, Zbtb18, Cnksr3, Nt5e, Sall2, Ptger2, Pstpip2, Dipk1a,
Tmprss13, Slc4a7, Ssbp2, Sh2d1a, Adk, Dusp6, Btla, Cd55, Reck, Nod1, Rflnb, Actn1, Rexo2, Nrp1, Mex3b

Gene set: FOXO1 KO MOUSE GSE40655 CREEDSID GENE 508
Study: GSE40655
